# CPC016 A375 6H-clocortolone pivalate-10.0

Organism: Homo sapiens
Source: Enrichr library LINCS L1000 Chem Pert
Set type: genes differentially expressed after treatment with a drug or compound
Resource: https://clue.io/

Up-regulated or higher (10):
ABHD5, ADH5, ANKRD36BP2, AP3S2, ATXN7L1, CTRB2, DHRS12, KAT7, KHDRBS3, PRY

Down-regulated or lower (8):
CRB1 DNMT1 FSD1 HUS1 PPP1R14B PREPL PTPN21 SLC27A3
